Pink1 KO mouse GSE60413 sample 2266
Mus musculus, Enrichr library Gene Perturbations from GEO

Study: GSE60413
Set type: genes differentially expressed after knockdown, knockout, mutation or overexpression of the named gene
Resource: http://www.ncbi.nlm.nih.gov/geo/

Up-regulated or higher (350):
BC024139, 2410003L11Rik, Fam131c, Clec4a2, Ripk3, Sh2d6, Uts2r, Hrc, 9430051O21Rik, Rps4x, Depp1, 2010002M09Rik, Camp, Jchain, D8Ertd107e, Krt28, AV099323, Iqcf4, Fgf8, Lman1l, Ccdc160, Krt15, Ighg1, Prodh2, Saa2,
D1Ertd86e, Mcoln2, D11Ertd49e, Adam24, Nckap5los, Krtap19-4, GM3620, 4930517J16Rik, Aldh1a3, Bst2, 4930412F09Rik, Cd40, Igkv8-30, Cimip4, Klra8, Ttr, Dpep3, Piwil2, Gdf5, Rep15, C79601, Mrpl30, Tmem150b, Ces1e, Acp7,
Cited1, Pla2g4f, Ptafr, Myom1, Zfp296, Mrap, Fhad1, Lrrc23, 1700015C15Rik, Olfml2a, Gh, Cdhr3, H2-D4, 4933436I01Rik, Espn, Cngb1, LOC100125594, Fgfbp1, Kpna7, Prdm6, Krt84, Akp3, H2al3, Kcnn4, Il21r,
Pstpip1, C030041B07Rik, Slfn9, Mtag2, Tex44, Plcb2, Lcn12, Kcnmb4os1, S100a10, Prg4, Ccdc180, Snord116, Gm568, Guca2b, Krt88, Acsbg2, 1700009J07Rik, Ccdc121, 8030497O21Rik, Aldoart2, 1810013A23Rik, C130075A20Rik, 2900022M07Rik, Alyreffm10, Crtam,
Speer5-ps1, Cdc25c, Chil3, Lrrc7, Chct1, Aire, Atp2a1, Ccdc183, Cyp4f18, A930030B08Rik, Map4k1, 1700010B09Rik, Ifi27l2b, Sfn, Golt1a, 1500002I01Rik, Apom, Ivl, Irs3, Gsdma2, Tescl, Ccdc70, Etnk2, Sh2d4b, Qrich2,
Wnt9b, D330050G23Rik, 3732407C23Rik, Cd300lf, Gimap5, Fthl17a, Gja8, Slc5a11, Gsdmc, Clhc1, T2, AI463170, Maneal, Gm2090, Spns3, Defa24, Klf3, Znrf4, Zg16, Krt76, Cd3d, Cyp26b1, Cped1, Hoxb13, Nr5a1,
Iglc2, Hormad2, Lhx1, Slc52a3, Hpn, Gm17227, Igha, Tmsb15a, 4933438B17Rik, S100a9, Fam221b, Gip, Zfp324, Asgr2, Folr2, Wnt6, Nr0b1, Syce3, Pdilt, Ddx54, Ccdc192, 1700018B08Rik, Sstr3, 1700022A21Rik, Hmgb4,
Lhx4, Nmur1, S100g, Slc22a29, Tspan31, Bltp3a, Bpifb1, Mir142, Eprn, Gm10308, 2610203C22Rik, Ribc1, AF067063, Cby2, Sftpc, Tgm4, Zmynd12, Ppm1j, Odad4, 4930471G03Rik, 1700101I19Rik, Krt24, Crygb, 4930529F21Rik, 1110018N20Rik,
Zbtb3, Cgnl1, Krt18, Bcas1, C78228, Prr29, Spink4, Magix, GM19651, 1700010H22Rik, Pira2, Skap1, Abca4, Itln1, Barhl2, Plekhg6, Sohlh2, Aicda, Iglc3, 1700010B08Rik, Wfdc3, Calr3, C630004L07Rik, 0610040F04Rik, Fgl1,
4930419G24Rik, Lrrc46, Mospd4, Adam6b, Podn, Klk1b7-ps, E430024C06RIK, Padi6, Rhox9, Pcsk4, Adh6a, Igkv6-14, Alox8, 4930442L01Rik, Alkbh3os1, A630023P12Rik, Slc4a1, Bhmt2, Mas1, Tcstv2c, 4930568G15Rik, 9330198N18Rik, Prx, Sowaha, Psapl1,
Rin3, Pirb, Serpinb3c, Ghrh, Trim15, Gpr152, Prickle3, Lrrc74b, Ssu2, AU022238, Fam236e, H1f7, 4921508D12Rik, Gm11738, GM19576, A4galt, Zfp3, 1200015M12Rik, Gsdmcl1, Slc25a41, 4930435F05Rik, Scn10a, Vpreb1a, Igkv6-23, Ern2,
4933406L23Rik, Tsnaxip1, 1700012A03Rik, Cry2, 2900046D03Rik, Wfdc15b, H2-M9, Tex22, Fam170b, Mucl1, Plbd1, AW121686, H1f8, Gngt1, 1700049J03Rik, Esr2, Tjp3, Slc13a4, Lhx5, Gm3716, Or1e36-ps1, 1110020C17Rik, Sspo, Fam170a, 1700019M22Rik,
Tcp11x2, Ropn1, Ccdc185, D7Ertd783e, Il13, Xlr4b, Pou6f2, Tspo2, Ubqln5, 1700013G24Rik, Chtf18, Usp17la, Defa4, Sncg, 4921525D07Rik, Slc26a11, 1700001K19Rik, 4930404F17Rik, 4921515L22Rik, Ltb, D430018E03Rik, Ccdc81, BC030867, Sult6b1, Oas1e,
Tmem252, Sapcd2, Morn3, 1700110K17Rik, Map3k6, D4Ertd617e, Adamtsl2, Spata46, Krt72, 4933402J07Rik, Fam151a, 4930542C16Rik, Smim23, Igkv5-39, E530011L22Rik, 4930461C15Rik, Wfs1, Ankra2, Stil, Ptges3l, Cpz, Hmgb1l, Tmem61, Adam18, Wnt5b

Down-regulated or lower (250):
Gm7420, BC028454, Pcdh1, Aif1, Pwwp3b, Gm6756, Folh1, Adamts20, 3110027N22Rik, AU015603, 9430082L08Rik, Prss12, Rnd3, Zfp74, Fxyd7, Tie1, Galntl6, Crhbp, A430108G06Rik, Bag2, C130090I23Rik, Cldn23, Zfp60, B430316J06Rik, Cabcoco1,
Cxcl13, C130079B09Rik, Mei1, Bank1, Agmo, Zcchc3, Tubgcp6, Ccl27b, Pura, Serping1, Pink1, 3110005L24Rik, Cth, C230011H18Rik, Terb1, Neu2, Gab3, Rhoj, Frzb, 2010320M18Rik, Tefm, Zfp58, B930095G15Rik, Aldh1a7, Ccn3,
Zfp983, C030013G03Rik, Morc2b, 5830443J22Rik, Ficd, BB211804, 6330563C09Rik, Macroh2a2, Col6a3, Zfp229, Rhpn2, Elovl2, Aard, Gm10796, Cox7b2, 4930403O15Rik, 4932441J04Rik, Haus6, Hsd3b7, Zfp518a, 6820402I19Rik, Zfp748, Gfap, Zfp605, C79242,
Jpt2, Smc2os, A230059L01Rik, Nxph2, H2ac23, A130004G11Rik, Haus3, Zfp934, Cidea, Zfp146, Cavin2, A630072M18Rik, Lum, A730073F16RIK, AI836737, Zfp438, Cideb, Phf21b, Ctse, Cntnap4, Nrn1, Blnk, A630057N01Rik, 4732423E21Rik, Zfp879,
4732468M13Rik, Pelo, 3100002H09Rik, Ifit1bl1, Thbd, Cyp4f14, 9130230N09Rik, Nhlrc3, Cdr1os, Egr2, Gvin1, Zfp472, Filip1l, Dhrs11, Pdlim2, Prmt6, Pygo1, Slc6a20a, Phgdh, Fnip2, Pamr1, Mapk12, 6430500C12Rik, Gm4415, 9630019E01Rik,
Cyp39a1, AU021001, Wnt2, Det1, Catspere2, 2310047N11Rik, Cyp4f16, Srsf10, Rad1, Mgat4c, 4933438K21Rik, Trhde, A930035D04Rik, Uty, Cntn6, Ccdc159, Pla2g4a, Morc4, 9330118A15Rik, Trpc5, Pierce2, Clec7a, Cd52, Glra2, Mmgt2,
Jmjd8, Hapstr2, Zfp874b, LOC100505208, Tbc1d10c, Pm20d2, D230021J17Rik, S100a4, Spata1, Nkx2-2, Ap1s3, H3c2, Mei4, AU019157, Ift70a1, Mtss2, Enpep, Vasn, Itfg2, Mme, Irf8, Neurod6, Bhlhe22, Lncpint, Fam53b,
Hypk, Mkrn3, Mlip, 1300002E11Rik, Pdcd5-ps, Lrp4, Yy2, Mcm8, Gusb, Ppef2, 2310050P20Rik, Sox8, Cep83os, Cd34, Fosb, Pde5a, Islr, Rras2, H3c15, Kcnh5, BB116930, Trhr, Slc17a7, Gbp2, Zfp551,
Adcy8, Cd99, D11Ertd80e, Mtnap1, AY512938, A030007N12Rik, 9430047L24Rik, Epha6, Mamdc2, Six3os1, 2810428J06Rik, Ccnj, Aldh1l2, Zfp781b, Mpzl2, Gadd45a, Zfand4, Fezf2, 2310035P21Rik, Phldb2, Parp11, Fhod3, Slc18a2, Pabir2, Trim13,
Naglu, Manba, Zfp418, Serpina1c, Cpap, BB182297, GM7111, AI503301, Ccl27al, Zfp105, 9130004J05Rik, Suox, Snapc5, Abi3bp, Ccdc25, 4932439E07Rik, Cck, Gm2223, A030005L19Rik, 2900016J10Rik, Gm11772, Dlx6, Spp1, Cep290, Erich6
